# POGLUT2

Organism: Homo sapiens
Source: Harmonizome dataset CM4AI KOLF21J CRISPRi Gene Perturbation Atlas
Set type: gene perturbation
Association: gene-gene perturbation associations by differential expression of gene A following perturbation of gene B
Measurement: gene expression by RNA-seq

protein O-glucosyltransferase 2 (NCBI Entrez Gene Database, 79070)

Increased expression (223):
CLIP4, MPEG1, GNLY, TMEM176A, PRMT6, FOXA1, PRODH2, SERPINE1, SGPP2, KCNJ4, WDR87, FAM180A, ZNF503, MAL, SLC50A1, THPO, TRIM62, FPR2, RAET1E, TPBGL, GJA3, SLC6A4, PAX3, CSMD3, ESX1,
SMIM5, TTLL8, DPPA3, OC90, DLL4, NPIPA8, MUC22, HYPK, BFSP2, ZEB2, TDRD9, WDR54, SIGLEC9, ASB10, OPRL1, SHCBP1L, GPR20, ALPK2, TRIM77, POSTN, PCDH8, RASSF6, SCN10A, LOC107986837, ASDURF,
DERPC, PLG, SDR39U1, AVPR1B, SCEL, GPR33, PNLIPRP2, PNLIPRP1, LORICRIN, PLPP4, H2BW1, SAXO3, OR9H1, PRR20G, WASL-DT, CPNE8-AS1, RAMACL, SMIM45, H4C14, GLYATL1B, SPI1, SPEM1, RHCG, CCR7, TCF23,
CREB3L3, TIFA, C10orf67, LDHAL6B, CD79A, ANXA10, OR51B5, BARX2, OR10K2, C9, RD3, ANO2, FOXC1, CLEC6A, SYT15, LTB, MOV10L1, WNT9B, SHC4, OLAH, PTGS2, PPEF2, SYNE3, CRYBB2, CTAGE9,
HSPA1L, CDHR4, EMX2, KAZALD1, CAMK2B, ALDH3B1, CSTA, CT55, MRLN, POU3F3, SERPIND1, PMP2, LRCOL1, A3GALT2, GFI1B, KRTAP5-10, DNAJB13, HBE1, C2CD4A, PCDHGA1, TMEM139, IP6K3, SIDT1, CTRB1, RGS8,
TMPPE, CYP2D6, ARHGAP40, HPGDS, SCHIP1, PRSS33, TP63, PIP, VAX2, COL17A1, GRIN3A, CCDC73, EGR3, IGF2, SERPINI2, SLC4A1, EPHA5, DMRTB1, FITM1, RHAG, LAMP3, RNF39, PRR29, BIN2, TMEM45B,
TEX38, ANXA9, KCTD4, TNMD, DNAH8, STEAP4, ANGPTL3, FGF4, ABCA4, SPDEF, NPAS4, FGF17, MAGEC3, TRAF3IP3, KIAA1755, GHRH, NLRP13, NLRP6, CCDC83, LAMP2, PIDD1, ZNF385B, MIB1, TIGAR, ABL2,
UACA, ATR, ZSCAN29, SPPL2B, ISCU, B9D2, NUDCD3, TTLL6, CD59, ZIC4, PTPRH, PLCZ1, RRH, CCDC17, FAM13A, SOCS6, SCOC, LTAP1, CA10, ABCB4, ZNF766, CEP68, CHRDL1, AP3S1, INTS2,
STIL, MRPS33, BRIX1, BOC, RPP40, PHLDB2, BRME1, TFAP4, NR2C1, ETFA, TMEM145, INSC, FTO, ANKS1B, KIF20A, MAF1, TCN2, ZNF559, ZDHHC4, TTL, IMPDH2, LYSET, EMP2

Decreased expression (99):
- TMEM225B (transmembrane protein 225B)
- SLC16A11 (solute carrier family 16 member 11)
- NANOS3 (nanos C2HC-type zinc finger 3)
- PGBDF (plakoglobin binding and degradation factor)
- FAM90A1 (family with sequence similarity 90 member A1)
- MEF2D (myocyte enhancer factor 2D)
- FETUB (fetuin B)
- MTERF3 (mitochondrial transcription termination factor 3)
- GCKR (glucokinase regulator)
- SHISA7 (shisa family member 7)
- SHE (Src homology 2 domain containing E)
- ZNF157 (zinc finger protein 157)
- B3GNT3 (UDP-GlcNAc:betaGal beta-1,3-N-acetylglucosaminyltransferase 3)
- FAM216B (family with sequence similarity 216 member B)
- GRIN2C (glutamate ionotropic receptor NMDA type subunit 2C)
- CHRNG (cholinergic receptor nicotinic gamma subunit)
- HMGCLL1 (3-hydroxy-3-methylglutaryl-CoA lyase like 1)
- DNAAF8 (dynein axonemal assembly factor 8)
- WASHC2A (WASH complex subunit 2A)
- GOLGA6L10 (golgin A6 family like 10)
- CNTN5 (contactin 5)
- CFAP52 (cilia and flagella associated protein 52)
- BEST4 (bestrophin 4)
- C20orf204 (chromosome 20 open reading frame 204)
- NHSL1 (NHS like 1)
- CFAP45 (cilia and flagella associated protein 45)
- KCNG2 (potassium voltage-gated channel modifier subfamily G member 2)
- TSGA10IP (testis specific 10 interacting protein)
- BIK (BCL2 interacting killer)
- MTNR1A (melatonin receptor 1A)
- COL4A6 (collagen type IV alpha 6 chain)
- HMX3 (H6 family homeobox 3)
- ATAD3C (ATPase family AAA domain containing 3C)
- TSNAXIP1 (translin associated factor X interacting protein 1)
- PDZRN4 (PDZ domain containing ring finger 4)
- GPRIN2 (G protein regulated inducer of neurite outgrowth 2)
- MIEF1 (mitochondrial elongation factor 1)
- OLFML1 (olfactomedin like 1)
- PTGDS (prostaglandin D2 synthase)
- MTPAP (mitochondrial poly(A) polymerase)
- TICAM1 (TIR domain containing adaptor molecule 1)
- COL9A2 (collagen type IX alpha 2 chain)
- TM4SF19 (transmembrane 4 L six family member 19)
- CACNG3 (calcium voltage-gated channel auxiliary subunit gamma 3)
- DCST1 (DC-STAMP domain containing 1)
- GRM2 (glutamate metabotropic receptor 2)
- FGFRL1 (fibroblast growth factor receptor like 1)
- CEP152 (centrosomal protein 152)
- USP2 (ubiquitin specific peptidase 2)
- HSD17B8 (hydroxysteroid 17-beta dehydrogenase 8)
- HSBP1L1 (heat shock factor binding protein 1 like 1)
- MAP6 (microtubule associated protein 6)
- ZFP3 (ZFP3 zinc finger protein)
- MYH2 (myosin heavy chain 2)
- PPM1G (protein phosphatase, Mg2+/Mn2+ dependent 1G)
- KRT18 (keratin 18)
- KCNG3 (potassium voltage-gated channel modifier subfamily G member 3)
- ERN2 (endoplasmic reticulum to nucleus signaling 2)
- IQGAP3 (IQ motif containing GTPase activating protein 3)
- ULK4 (unc-51 like kinase 4)
- ZXDC (ZXD family zinc finger C)
- PREP (prolyl endopeptidase)
- TLE5 (TLE family member 5, transcriptional modulator)
- RCBTB2 (RCC1 and BTB domain containing protein 2)
- OLFML3 (olfactomedin like 3)
- ACOT9 (acyl-CoA thioesterase 9)
- SMNDC1 (survival motor neuron domain containing 1)
- MAN2C1 (mannosidase alpha class 2C member 1)
- TIMM10 (translocase of inner mitochondrial membrane 10)
- CACNA1G (calcium voltage-gated channel subunit alpha1 G)
- TSFM (Ts translation elongation factor, mitochondrial)
- NFIC (nuclear factor I C)
- PRR36 (proline rich 36)
- METAP1D (methionyl aminopeptidase type 1D, mitochondrial)
- GATAD2A (GATA zinc finger domain containing 2A)
- ZNF22 (zinc finger protein 22)
- MED7 (mediator complex subunit 7)
- NTF4 (neurotrophin 4)
- BCO2 (beta-carotene oxygenase 2)
- FOXI3 (forkhead box I3)
- GPA33 (glycoprotein A33)
- SNTB2 (syntrophin beta 2)
- ARHGAP22 (Rho GTPase activating protein 22)
- PROM1 (prominin 1)
- ST6GALNAC3 (ST6 N-acetylgalactosaminide alpha-2,6-sialyltransferase 3)
- FHAD1 (forkhead associated phosphopeptide binding domain 1)
- ASB6 (ankyrin repeat and SOCS box containing 6)
- PDCD7 (programmed cell death 7)
- MORF4L1 (mortality factor 4 like 1)
- CFAP43 (cilia and flagella associated protein 43)
- FKBPL (FKBP prolyl isomerase like)
- ZNF444 (zinc finger protein 444)
- RAD54L (RAD54 like)
- ITGB4 (integrin subunit beta 4)
- CLDN18 (claudin 18)
- CRISPLD2 (cysteine rich secretory protein LCCL domain containing 2)
- DNAH1 (dynein axonemal heavy chain 1)
- HDAC7 (histone deacetylase 7)
- MOSPD3 (motile sperm domain containing 3)
